Screen: Increased resistance to drug in SiHa, Cisplatin 10 µM
Species: Homo sapiens
Database: BioGRID ORCS
Description: KO of hit genes results in increased cervical cancer cell resistance to the chemotherapy Cisplatin (DDP)
Cells: SiHa (cervical squamous cell carcinoma)
Setup: Drug Exposure, 14 Days, Cisplatin 10 µM
Phenotype: response to chemicals
Library: Targeted Resistant Cervical Cancer Cell Library (Hu, 2021) (CRISPRn, knockout, Cas9)
Format: Pool, positive selection
Genes scored: 173
Analysis: Log2 Fold Change (L2FC)
Study: Tian X (2021), PMID 34026427

Hits (173):
- UBR5: Log2FC 15.1
- PDZRN3: Log2FC 14.3
- KCNH3: Log2FC 13.8
- ALKBH6: Log2FC 13.8
- PLEKHG3: Log2FC 13.5
- CDH20: Log2FC 13.4
- CRTAC1: Log2FC 13.3
- MIGA2: Log2FC 13
- SNRPN: Log2FC 12.5
- ABCB1: Log2FC 12.3
- DOCK2: Log2FC 11.9
- SLCO5A1: Log2FC 11.8
- TENM4: Log2FC 11.6
- TMPRSS9: Log2FC 10.6
- LY9: Log2FC 10.5
- DSCAML1: Log2FC 10.5
- RBM34: Log2FC 10.4
- GATAD2A: Log2FC 10.3
- IL5RA: Log2FC 10.3
- EZR: Log2FC 10.2
- TRIM71 (tripartite motif containing 71): Log2FC 10
- CBL: Log2FC 9.76
- DOCK6: Log2FC 9.54
- ZNF395: Log2FC 9.31
- ANKRD24: Log2FC 9.1
- TOP3B: Log2FC 9.06
- DCLRE1C: Log2FC 9.01
- CELSR3: Log2FC 8.94
- PLCH1: Log2FC 8.85
- EIF4E (eukaryotic translation initiation factor 4E): Log2FC 8.56
- ZNF367: Log2FC 8.24
- BCAS4: Log2FC 8.23
- CLCA4: Log2FC 7.75
- SCAMP3: Log2FC 7.7
- ALDH16A1: Log2FC 7.69
- SBK1 (SH3 domain binding kinase 1): Log2FC 7.55
- KRT20: Log2FC 7.22
- MEGF8: Log2FC 7.08
- FHIP2B: Log2FC 6.61
- ARMC5: Log2FC 6.2
- ALAS2: Log2FC 6.08
- CDH23: Log2FC 5.74
- GON4L: Log2FC 5.64
- CHD6: Log2FC 4.92
- UNC45A (unc-45 myosin chaperone A): Log2FC 4.86
- FAM3A: Log2FC 4.77
- TADA2B: Log2FC 4.65
- RNMT: Log2FC 4.51
- PDLIM7: Log2FC 4.48
- ITGAE: Log2FC 4.47
- PCIF1: Log2FC 4.43
- ST6GAL2: Log2FC 4.08
- PRMT7: Log2FC 3.95
- VAX2 (ventral anterior homeobox 2): Log2FC 3.86
- CPAMD8: Log2FC 3.83
- GPM6A: Log2FC 3.82
- CTC1: Log2FC 3.74
- SPTBN4 (spectrin beta, non-erythrocytic 4): Log2FC 3.72
- PCDH10: Log2FC 3.52
- ITPKC: Log2FC 3.5
- FMN2 (formin 2): Log2FC 3.49
- DCAF8: Log2FC 3.45
- FASN: Log2FC 3.41
- COL4A1: Log2FC 3.39
- AEBP2: Log2FC 3.35
- NCAN: Log2FC 3.3
- SUPT20HL2 (SUPT20H like 2): Log2FC 3.26
- RTL1: Log2FC 3.23
- NR2F1: Log2FC 3.19
- GIGYF2: Log2FC 3.1
- PIK3CA: Log2FC 3.02
- PIK3C2G: Log2FC 2.98
- SPAG1: Log2FC 2.96
- HDAC11: Log2FC 2.91
- ADGRL4: Log2FC 2.91
- PPM1M: Log2FC 2.89
- DICER1: Log2FC 2.86
- ZNF701: Log2FC 2.82
- PRKCSH: Log2FC 2.82
- PGAP6: Log2FC 2.82
- SCN8A: Log2FC 2.76
- POGZ: Log2FC 2.74
- PACS2: Log2FC 2.72
- IGFN1: Log2FC 2.69
- MLXIPL: Log2FC 2.67
- ZNF132: Log2FC 2.66
- ARHGEF12: Log2FC 2.66
- AKAP8L: Log2FC 2.63
- HTRA2: Log2FC 2.62
- COL4A2 (collagen type IV alpha 2 chain): Log2FC 2.59
- KNDC1 (kinase non-catalytic C-lobe domain containing 1): Log2FC 2.54
- POM121: Log2FC 2.53
- RTL4: Log2FC 2.53
- RAB11FIP1: Log2FC 2.48
- SEMA4C: Log2FC 2.43
- CDR1: Log2FC 2.42
- MIA3: Log2FC 2.42
- TAF5: Log2FC 2.34
- SLC26A8: Log2FC 2.33
- ZZZ3: Log2FC 2.31
- HCN3 (hyperpolarization activated cyclic nucleotide gated potassium channel 3): Log2FC 2.28
- ATP2A1: Log2FC 2.26
- TNS1: Log2FC 2.25
- DAPK1: Log2FC 2.24
- ZMIZ2: Log2FC 2.24
- ASB2: Log2FC 2.22
- PKDREJ: Log2FC 2.17
- KNTC1 (kinetochore associated 1): Log2FC 2.16
- RGL2: Log2FC 2.07
- NEK7: Log2FC 2.06
- SHKBP1: Log2FC 2.04
- FEM1B (fem-1 homolog B): Log2FC 2.03
- ABCA13 (ATP binding cassette subfamily A member 13): Log2FC 2.03
- DOCK3: Log2FC 2
- KATNB1: Log2FC 1.98
- OR5V1: Log2FC 1.98
- GRID2: Log2FC 1.97
- PTGS2: Log2FC 1.96
- ROBO2: Log2FC 1.94
- SFI1: Log2FC 1.91
- SEC23B: Log2FC 1.9
- TUT1: Log2FC 1.89
- POLR2B: Log2FC 1.87
- KCTD13 (potassium channel tetramerization domain containing 13): Log2FC 1.84
- PPARD (peroxisome proliferator activated receptor delta): Log2FC 1.83
- VPS13B: Log2FC 1.82
- SPATA31A3: Log2FC 1.82
- ATG2A: Log2FC 1.81
- ECT2: Log2FC 1.8
- IRF1 (interferon regulatory factor 1): Log2FC 1.78
- KRT79: Log2FC 1.76
- NFE2L1: Log2FC 1.75
- MAGT1: Log2FC 1.74
- KMT2B: Log2FC 1.73
- MAP3K12: Log2FC 1.73
- TMEM151B: Log2FC 1.71
- HEATR5B: Log2FC 1.66
- BCAN: Log2FC 1.62
- SASH1: Log2FC 1.62
- ZNF267: Log2FC 1.62
- MTMR9: Log2FC 1.6
- MRPS5: Log2FC 1.59
- FAM194C (family with sequence similarity 194 member C): Log2FC 1.57
- BCL2L1: Log2FC 1.56
- ATXN2L: Log2FC 1.54
- BICRA: Log2FC 1.53
- TRIM33: Log2FC 1.42
- LRP1: Log2FC 1.42
- ZFX: Log2FC 1.41
- ITSN1: Log2FC 1.4
- TRIOBP: Log2FC 1.37
- SFSWAP: Log2FC 1.33
- COL18A1: Log2FC 1.31
- KRT74: Log2FC 1.31
- ZIM2: Log2FC 1.31
- TP53BP2: Log2FC 1.28
- HHIPL1: Log2FC 1.27
- MN1: Log2FC 1.27
- UGGT1: Log2FC 1.2
- RUNX1: Log2FC 1.19
- PRKD2 (protein kinase D2): Log2FC 1.19
- TRIM46: Log2FC 1.17
- MTX3: Log2FC 1.15
- AHI1: Log2FC 1.14
- MIER2: Log2FC 1.13
- FLNC: Log2FC 1.12
- SBF1: Log2FC 1.12
- ABCF2: Log2FC 1.08
- CHST2: Log2FC 1.08
- STK11: Log2FC 1.03
- SERPINE3: Log2FC 1.01
- LY6D: Log2FC 1.01
- ACOX3: Log2FC 1.01
